Valdecoxib_NCI-H460
Homo sapiens, Harmonizome dataset Tahoe Therapeutics Tahoe 100M Perturbation Atlas

Valdecoxib perturbation in NCI-H460 cell line (Tahoe Therapeutics)

Set type: drug perturbation
Association: gene-drug perturbation associations by differential expression of gene following drug perturbation
Measurement: gene expression by RNA-seq

Increased expression (100):
- FN1 (fibronectin 1)
- ASPH (aspartate beta-hydroxylase)
- IGFBP3 (insulin like growth factor binding protein 3)
- LIMCH1 (LIM and calponin homology domains 1)
- STC1 (stanniocalcin 1)
- CXCL8 (C-X-C motif chemokine ligand 8)
- MCL1 (MCL1 apoptosis regulator, BCL2 family member)
- GRAMD1B (GRAM domain containing 1B)
- EPB41L3 (erythrocyte membrane protein band 4.1 like 3)
- DYNC1H1 (dynein cytoplasmic 1 heavy chain 1)
- CANX (calnexin)
- PGK1 (phosphoglycerate kinase 1)
- PYGL (glycogen phosphorylase L)
- PJA2 (praja ring finger ubiquitin ligase 2)
- SPTBN1 (spectrin beta, non-erythrocytic 1)
- NAMPT (nicotinamide phosphoribosyltransferase)
- SLC2A3 (solute carrier family 2 member 3)
- ERRFI1 (ERBB receptor feedback inhibitor 1)
- ZC3HAV1 (zinc finger CCCH-type containing, antiviral 1)
- HSP90AB1 (heat shock protein 90 alpha family class B member 1)
- FNDC3B (fibronectin type III domain containing 3B)
- COL4A6 (collagen type IV alpha 6 chain)
- CTSL (cathepsin L)
- LAMC1 (laminin subunit gamma 1)
- BZW1 (basic leucine zipper and W2 domains 1)
- PDGFA (platelet derived growth factor subunit A)
- PPFIBP1 (PPFIB scaffold protein 1)
- TBC1D8 (TBC1 domain family member 8)
- SEMA3A (semaphorin 3A)
- RERE (arginine-glutamic acid dipeptide repeats)
- SERPINE2 (serpin family E member 2)
- FLNB (filamin B)
- SLC44A1 (solute carrier family 44 member 1)
- TMX4 (thioredoxin related transmembrane protein 4)
- ESYT2 (extended synaptotagmin 2)
- MYOF (myoferlin)
- PDIA3 (protein disulfide isomerase family A member 3)
- IGF2BP3 (insulin like growth factor 2 mRNA binding protein 3)
- APLP2 (amyloid beta precursor like protein 2)
- SAMD4A (sterile alpha motif domain containing 4A)
- PDLIM5 (PDZ and LIM domain 5)
- MFF (mitochondrial fission factor)
- PSD3 (pleckstrin and Sec7 domain containing 3)
- MAML3 (mastermind like transcriptional coactivator 3)
- EFNA5 (ephrin A5)
- PABPC1 (poly(A) binding protein cytoplasmic 1)
- NPAS2 (neuronal PAS domain protein 2)
- FNDC3A (fibronectin type III domain containing 3A)
- SDK1 (sidekick cell adhesion molecule 1)
- DST (dystonin)
- NEK7 (NIMA related kinase 7)
- TFPI2 (tissue factor pathway inhibitor 2)
- INTS6 (integrator complex subunit 6)
- ITGA6 (integrin subunit alpha 6)
- TFPI (tissue factor pathway inhibitor)
- AGAP1 (ArfGAP with GTPase domain, ankyrin repeat and PH domain 1)
- DDX60 (DExD/H-box helicase 60)
- PDIA6 (protein disulfide isomerase family A member 6)
- PTPN12 (protein tyrosine phosphatase non-receptor type 12)
- RGS2 (regulator of G protein signaling 2)
- LDHA (lactate dehydrogenase A)
- CRIM1 (cysteine rich transmembrane BMP regulator 1)
- KMT2E (lysine methyltransferase 2E (inactive))
- P4HA1 (prolyl 4-hydroxylase subunit alpha 1)
- PTEN (phosphatase and tensin homolog)
- PHF20 (PHD finger protein 20)
- CSNK1A1 (casein kinase 1 alpha 1)
- LAMB1 (laminin subunit beta 1)
- USP9X (ubiquitin specific peptidase 9 X-linked)
- CSGALNACT1 (chondroitin sulfate N-acetylgalactosaminyltransferase 1)
- NRCAM (neuronal cell adhesion molecule)
- AKAP13 (A-kinase anchoring protein 13)
- IFIT3 (interferon induced protein with tetratricopeptide repeats 3)
- UTY (ubiquitously transcribed tetratricopeptide repeat containing, Y-linked)
- BIRC6 (baculoviral IAP repeat containing 6)
- LMAN1 (lectin, mannose binding 1)
- IFIT2 (interferon induced protein with tetratricopeptide repeats 2)
- PDE3A (phosphodiesterase 3A)
- SERPINB2 (serpin family B member 2)
- SBF2 (SET binding factor 2)
- KTN1 (kinectin 1)
- MAP4K4 (mitogen-activated protein kinase kinase kinase kinase 4)
- ITGB1 (integrin subunit beta 1)
- GIGYF2 (GRB10 interacting GYF protein 2)
- GBE1 (1,4-alpha-glucan branching enzyme 1)
- RAI1 (retinoic acid induced 1)
- ITPRID2 (ITPR interacting domain containing 2)
- ANXA1 (annexin A1)
- SLC39A8 (solute carrier family 39 member 8)
- CARD16 (caspase recruitment domain family member 16)
- PICALM (phosphatidylinositol binding clathrin assembly protein)
- SCD (stearoyl-CoA desaturase)
- WDFY2 (WD repeat and FYVE domain containing 2)
- CXXC1 (CXXC finger protein 1)
- ZNF638 (zinc finger protein 638)
- BNIP3L (BCL2 interacting protein 3 like)
- CXCL5 (C-X-C motif chemokine ligand 5)
- GPRIN3 (GPRIN family member 3)
- GPRC5A (G protein-coupled receptor class C group 5 member A)
- TXNIP (thioredoxin interacting protein)

Decreased expression (100):
TPT1 RPLP1 PDE10A RPL26 HSPA5 DPP10 NALF1 PTMA RPS6 TMSB10 MDM2 RPS19 RPS24 RPL35A RPL12 RPL23 RPL9 CDH11 RPL37A RPS8 RPL34 RPS12 TXNRD1 ADARB2 ABL2
LSAMP SPOCK1 RPL35 SMYD3 NAP1L1 RPL19 RPLP0 PLCB1 CDH13 ACTG1 RPL38 RPLP2 RPS16 P3H2 RPS3 FTH1 RPS21 RPS23 KIAA0825 TAF1D S100A10 RPL17-C18orf32 RPL13A CD55 RPS14
RPL36 RPL5 HLA-B RBM39 ZSWIM6 RPS25 HSP90AA1 RPL31 FTL WDR43 RPL11 RAB7A RPS27 PRKN RPL37 RPL36A RPS17 RPL27 LOC112694756 ERC2 PLEKHA5 CHD1 NACA ATP5F1E RPS27A
RPS4X USP15 RPS28 VIM ANTXR1 CADM2 FUS PDE7B HMGB1 NOP58 AGTPBP1 IMMP2L RPS29 DNAH14 ARIH1 RPL30 PALLD RPS5 IARS1 RPS13 TSC22D2 DIAPH3 HLA-A TBXT LUC7L3
